# CPC015 ASC 24H-indirubin-3?-monoxime-10.0

Organism: Homo sapiens
Source: Enrichr library LINCS L1000 Chem Pert
Set type: genes differentially expressed after treatment with a drug or compound
Resource: https://clue.io/

Up-regulated or higher (32):
PATJ, NBR1, ECEL1, NPAS2, NPAS1, ITGB5, NR4A2, TAF6, PEX1, MLEC, EXT1, HAVCR1, DTNA, TRBV10-2, CDK10, NCR3, CDK18, XK, INHBE, PRKX, HUS1, RTN3, DIMT1, MEIS3P1, TBC1D1,
PTMA, KLF9, PMEPA1, IFNGR1, MAP2K2, PBX1, ADA

Down-regulated or lower (49):
MYL9, CCL5, ARHGAP25, DLGAP4, ABCC3, SMC4, BAD, DSCR4, AMIGO2, AMZ2, CRIM1, CTR9, ABHD5, ESRRA, CNOT4, AMT, ATP2A3, DPYD, DNAJC4, NOP14-AS1, CD33, CDKN2D, BFAR, ACKR4, C2CD2,
ADCY2, ASGR2, ADRB3, SLC5A6, PRB1, CPNE6, ACSBG1, ACTB, AP3S2, GM2A, EHMT1, IL6ST, ASS1, SLC25A16, DIAPH1, APOC4, DYNC2LI1, NTRK2, CUL9, NCK2, ADGRB3, BCKDK, GRN, PVRIG
